GRK4
Homo sapiens, Harmonizome dataset LINCS L1000 CMAP CRISPR Knockout Consensus Signatures

G protein-coupled receptor kinase 4. This gene encodes a member of the guanine nucleotide-binding protein (G protein)-coupled receptor kinase subfamily of the Ser/Thr protein kinase family. The protein phosphorylates the activated forms of G protein-coupled receptors thus initiating its deactivation. This gene has been linked to both genetic and acquired hypertension. Several transcript variants encoding different isoforms have been found for this gene. [provided by RefSeq, Nov 2013] (NCBI Entrez Gene Database, 2868)

Link: https://ncbi.nlm.nih.gov/gene/2868
Set type: gene perturbation
Association: gene-gene associations by differential expression of gene A following perturbation of gene B
Measurement: gene expression by L1000 assay

Increased expression (249):
MAGEA3, RPS4Y1, S100P, POSTN, MAGEA12, COL15A1, MXRA5, RARRES2, VNN1, LYZ, COL1A2, LGALS3BP, ITGA6, AEBP1, CRISPLD2, LCN2, COL6A3, COL3A1, PBX3, CXCL9, TCTA, MGP, HLA-DQA1, LUM, FRZB,
PLBD1, COL6A2, C2CD5, GLG1, KLF5, FOXN3, HACD3, SOBP, TMT1A, NPL, GNAQ, MTUS1, JCHAIN, PALLD, KRT19, C1S, AKAP12, CXCL10, GAS1, BIRC3, GPNMB, TSPAN8, HLA-DPA1, LY75, CYP26B1,
COL14A1, PCNA, PTCH1, FBLN2, IL2RG, SNX10, RXYLT1, CCP110, POU2AF1, NLRP2, SERINC5, RCBTB2, COL5A1, CCN2, CTSK, MZB1, C1R, CDH1, FBLN1, LEF1, TMEM176B, GALNT6, LYPLA1, ISLR, CPE,
ERAP2, KLHL9, A2M, TNFAIP3, NID2, FAIM, COL16A1, H2BC5, LIMA1, MYLK, IGF1, NINL, RPIA, CCL20, PNMA8A, TOX3, LGALS3, INAVA, PAXIP1, NELL2, PLAAT4, PACSIN2, CASP10, EGFL6, TBC1D31,
CILP, WIPF1, MFAP4, MAN1C1, KYNU, SERPINF1, GAS7, STEAP1, INSR, TPD52, ALDH1A3, SPARC, CCL5, BHLHE41, ACSL3, ADGRG2, STK10, ADD3, DIXDC1, BGN, IQGAP2, CAV1, LCP2, SORD, FBN1,
CHST15, APOL1, TRIB3, SPARCL1, FGL2, COL6A1, STK39, RARRES1, ABHD11, ITIH5, IGF2BP3, ZNF423, DDX42, CLIP2, BAHCC1, CEACAM6, ALDH1A2, COL9A3, SRPX, VWF, GALNT12, KIF18B, NEFH, NCOA2, FNBP1,
MICALL2, TERF1, GZMA, TNFAIP2, KCNJ2, RGS1, SUN1, LCK, GPC3, RNF167, MAP1B, ACD, ROBO1, DACT1, NBL1, DIPK1A, TFDP1, FGFR3, RPS6KA5, HLA-F, THBS2, KAZN, ZMIZ1, SLC23A2, COL11A1,
CSTA, STAT1, OLFML2B, MARCKS, OGN, KANK2, CTSS, SKP2, NUP50, MCM7, DMD, NKX3-1, ADAM22, FCGBP, MTR, DAPK1, ATAD2, TADA2A, ATP2A3, AOC3, NASP, SULT1A1, ENTPD1, RHOBTB3, PDGFRL,
ISYNA1, CHST12, DDR2, PCSK5, ACTA2, IARS2, GRK5, PTPRN2, GNA11, SYNM, CD3D, LAIR1, KCTD12, CES1, TIMP3, RNF38, XK, MICAL1, AKAP1, DOCK9, JAM3, COL8A2, ACKR3, GPX2, DPT,
TIAM1, IRF1, ARGLU1, APOBEC3G, RAB21, PHLDA1, MB, ATP10B, CPQ, COBL, VAMP1, TSPAN7, TMEM135, ADARB1, HIP1, WFDC1, RRM2, MX2, AMPD3, MCOLN1, TBC1D9, NIPBL, DMXL2, MMP2

Decreased expression (250):
TXNDC9, EMX2, NNMT, PITX3, AREG, CDC42, GNAS, PAPSS2, E2F2, NRGN, S100A10, SCGB2A1, CRIP2, RNPS1, TPD52L1, EGR3, GRIA2, BAALC, NOTCH2NLA, RNASE1, SPON1, HOPX, GPR88, CYB5A, TNNT1,
TAGLN2, PLPPR1, TFPI, MT1M, SCGB2A2, AQP4, TIMM8B, LCP1, SNCA, APOD, ECI2, THBS1, MPO, CA12, S100A2, ACYP2, RGCC, CKAP4, FOXG1, TRPS1, ELANE, P3H2, AGT, BCL11A, UBE2E1,
AMIGO2, KRT10, PFDN5, BEX1, RGS4, PRTN3, PRKAG2, XIC, TXNL1, RNASE2, SCGB1D2, SNRPG, ZNF395, FBN2, DYNLT1, SMAD3, EFNB3, MT3, MT1E, SFTPB, GSTO1, PDCD10, MS4A3, TGFBI, GJA1,
CRHBP, CEP15, CST6, DNALI1, OPN3, MIR22HG, TNFAIP1, YTHDF1, PEA15, SEZ6L2, OLIG2, DUSP11, SLC15A2, FOSL2, PSMA6, NUSAP1, ETNPPL, KRT5, BTF3P11, HINT1, MEOX2, TNFRSF12A, HPGD, FASN, VAMP8,
PKIG, DNAJB9, CXCR5, SERPINA3, SALL1, BEX3, SOSTDC1, PLCB1, YPEL5, RIT1, DKK4, DEFB1, SSR2, ENO1, LINC00623, FGFR1, SERF2, PDCD4, ME1, TM4SF1, KRT6B, RGS13, MSRA, PDIA6, GALNT10,
PFKFB3, CPA3, VEGFC, VAPA, ELOB, SIGLEC15, CST3, PCK1, BBOX1, COMMD8, LRIG1, LAPTM4B, ARHGAP29, MAP2K1, PPA2, SLC30A1, GALNT14, ODC1, PPP2R3A, DLST, FOLR1, SRPRB, DLEU1, TUBA4A, WIF1,
EIF4E2, DUSP2, FOXA2, GYG1, SLC2A5, RPL36, TIMM17A, RASGRP2, GNG5, SLC17A3, EIF1, OBSL1, NDRG2, UGT2B28, CCT4, TCL1A, EREG, DEF8, POLR2L, CAMK2B, APEX1, SST, GBE1, CD34, EDN3,
NELL1, REEP5, AP2S1, RGS2, SH3BGR, PGR, COX7A2L, NDUFA3, PXMP2, CRYM, GPM6A, ECI1, RIPOR2, DARS1, SOX11, CEMIP, RSL24D1, SEC13, VPREB3, F12, GSTA4, ATP2B1, NDUFV2, VTCN1, ZFP36L2,
BMERB1, FCER1A, HPGDS, PRG2, MED28, TOB1, MT1G, COMMD9, MRPL22, TCIM, CTSG, PPP2R1A, P4HA1, TMEM14B, HAX1, CNIH4, PPP1CA, MMADHC, TSNAX, MPG, PRDX4, EEF1B2, LRRC17, ESR1, NCAN,
RAP1GDS1, MAP7, USP3, PPP1R1A, ATP5PB, GFAP, GBA1LP, COG2, IL13RA2, ETFA, S100A9, PSMA7, GOLPH3L, EPHB3, ACSL5, PRR16, DNAJC15, PLAAT1, CD59, ARPP21, FKBP11, SUCLG1, CRABP2, NDUFB3, F2RL1
